Gene set: CPC006 PC3 6H-bx-795-10.0
Species: Homo sapiens
Database: Enrichr library LINCS L1000 Chem Pert
Set type: genes differentially expressed after treatment with a drug or compound
Resource: https://clue.io/

Up-regulated or higher (89):
- ADCYAP1 (adenylate cyclase activating polypeptide 1)
- ADH5 (alcohol dehydrogenase 5 (class III), chi polypeptide)
- AGO2 (argonaute RISC catalytic component 2)
- AKR1C3 (aldo-keto reductase family 1 member C3)
- ALDH18A1 (aldehyde dehydrogenase 18 family member A1)
- AP2S1 (adaptor related protein complex 2 subunit sigma 1)
- APOA1 (apolipoprotein A1)
- APOE (apolipoprotein E)
- AQP1 (aquaporin 1 (Colton blood group))
- ARID5B (AT-rich interaction domain 5B)
- ARRB2 (arrestin beta 2)
- ART1 (ADP-ribosyltransferase 1)
- ATF1 (activating transcription factor 1)
- ATP2B2 (ATPase plasma membrane Ca2+ transporting 2)
- ATP6V0A2 (ATPase H+ transporting V0 subunit a2)
- ATXN10 (ataxin 10)
- AURKA (aurora kinase A)
- B4GALT4 (beta-1,4-galactosyltransferase 4)
- BAZ2A (bromodomain adjacent to zinc finger domain 2A)
- BCKDK (branched chain keto acid dehydrogenase kinase)
- BCL10 (BCL10 immune signaling adaptor)
- BCR (BCR activator of RhoGEF and GTPase)
- BICD2 (BICD cargo adaptor 2)
- C6orf62 (chromosome 6 open reading frame 62)
- CAPN9 (calpain 9)
- CAT (catalase)
- CCDC93 (CCC complex scaffolding subunit CCDC93)
- CCNC (cyclin C)
- CCND3 (cyclin D3)
- CDC25B (cell division cycle 25B)
- CDH3 (cadherin 3)
- CDH9 (cadherin 9)
- CEP76 (centrosomal protein 76)
- CFH (complement factor H)
- CLCN6 (Cl-/H+ antiporter 6)
- CRY2 (cryptochrome circadian regulator 2)
- CTBP2 (C-terminal binding protein 2)
- CXCR5 (C-X-C motif chemokine receptor 5)
- DAG1 (dystroglycan 1)
- DHRS7 (dehydrogenase/reductase 7)
- DIMT1 (DIM1 rRNA methyltransferase and ribosome maturation factor)
- DNAI2 (dynein axonemal intermediate chain 2)
- DPM2 (dolichyl-phosphate mannosyltransferase subunit 2, regulatory)
- DSP (desmoplakin)
- DTL (denticleless E3 ubiquitin protein ligase adapter)
- DUSP22 (dual specificity phosphatase 22)
- DYNC1LI2 (dynein cytoplasmic 1 light intermediate chain 2)
- EIF1AX (eukaryotic translation initiation factor 1A X-linked)
- ELK4 (ETS transcription factor ELK4)
- EMC7 (ER membrane protein complex subunit 7)
- EPB41L3 (erythrocyte membrane protein band 4.1 like 3)
- ETF1 (eukaryotic translation termination factor 1)
- FLJ42627 (uncharacterized LOC645644)
- GLUL (glutamate-ammonia ligase)
- GPATCH8 (G-patch domain containing 8)
- GTF2H2B (general transcription factor IIH subunit 2B (pseudogene))
- HIGD1B (HIG1 hypoxia inducible domain family member 1B)
- HNRNPH3 (heterogeneous nuclear ribonucleoprotein H3)
- HNRNPL (heterogeneous nuclear ribonucleoprotein L)
- HSPG2 (heparan sulfate proteoglycan 2)
- HTR5A (5-hydroxytryptamine receptor 5A)
- IFT81 (intraflagellar transport 81)
- JAK1 (Janus kinase 1)
- KCND3 (potassium voltage-gated channel subfamily D member 3)
- KCNMA1 (potassium calcium-activated channel subfamily M alpha 1)
- LAMB4 (laminin subunit beta 4)
- LAMP2 (lysosome associated membrane protein 2)
- LHCGR (luteinizing hormone/choriogonadotropin receptor)
- LIMCH1 (LIM and calponin homology domains 1)
- MARCKS (myristoylated alanine rich protein kinase C substrate)
- NFATC3 (nuclear factor of activated T cells 3)
- NPHP4 (nephrocystin 4)
- NR0B2 (nuclear receptor subfamily 0 group B member 2)
- PAX4 (paired box 4)
- PHKB (phosphorylase kinase regulatory subunit beta)
- PLCE1 (phospholipase C epsilon 1)
- PLEKHA6 (pleckstrin homology domain containing A6)
- PRPF18 (pre-mRNA processing factor 18)
- RAB3GAP1 (RAB3 GTPase activating protein catalytic subunit 1)
- RAP1GAP (RAP1 GTPase activating protein)
- SMIM7 (small integral membrane protein 7)
- SYK (spleen associated tyrosine kinase)
- SYNRG (synergin gamma)
- TGM3 (transglutaminase 3)
- TNFAIP8 (TNF alpha induced protein 8)
- UBAP2L (ubiquitin associated protein 2 like)
- WFDC8 (WAP four-disulfide core domain 8)
- ZNF132 (zinc finger protein 132)
- ZNF329 (zinc finger protein 329)

Down-regulated or lower (77):
BIN1 ANKRD27 MAP2K2 KDELR2 ATXN2 AMBN H2AC8 ASB1 CD27 MTERF3 TRIB1 STAT5B TCERG1 CD7 NCR3 USP6NL NENF SLC5A6 FFAR2 FBXW4P1 HCG4B DSCC1 ARID3B BHLHE40 GPATCH3
TDRD3 CAMSAP2 MT1G DDR2 HAMP VIPAS39 EXOSC2 LINC01565 CCHCR1 HROB MTMR7 NPM1 DDX19A BABAM2 ATP6V0A1 ACSBG1 EIF2B3 ACAA2 API5 COPZ1 H3C11 CAPNS1 COASY GAP43 OXCT1
MEIS3P1 MELK CAPN10 APOC1 ARHGAP25 APPBP2 TMEM242 CIAPIN1 NBR1 DAXX CDK6 IL1B ARHGEF40 ALDH4A1 PPP1R17 CYP4B1 CHD7 ARID4B HNRNPH2 PCM1 ADAM17 CD47 MRPL19 KIF2C LPGAT1
BTN3A1 P4HTM
